Organism: Homo sapiens
Source: Harmonizome dataset LINCS L1000 CMAP Signatures of Differentially Expressed Genes for Small Molecules
Set type: small molecule perturbation
Association: gene-small molecule associations by differential expression of gene following small molecule perturbation
Measurement: gene expression by L1000 assay

Increased expression (40):
DHCR24 INSIG1 FDFT1 MTSS1 GDF15 CLU ACAT2 PHGDH DHCR7 CRABP2 DDIT4 CDKN1A NSDHL IL1B IL1RN IDI1 SC5D CSRP1 HMGCR MVP KRT14 ANPEP CEACAM5 DRAM1 SQLE
CDK14 VAMP8 CYP51A1 HBB LITAF CYP1B1 1060P11.3 SCD TRIB3 SLC39A8 MSMO1 CNIH4 CD55 CEACAM6 CHRDL1

Decreased expression (15):
- ANP32A (acidic nuclear phosphoprotein 32 family member A)
- MARCKS (myristoylated alanine rich protein kinase C substrate)
- ID4 (inhibitor of DNA binding 4)
- RPS5 (ribosomal protein S5)
- ADD3 (adducin 3)
- FOLR1 (folate receptor alpha)
- COL3A1 (collagen type III alpha 1 chain)
- KCTD12 (potassium channel tetramerization domain containing 12)
- POSTN (periostin)
- RHOBTB3 (Rho related BTB domain containing 3)
- CADM1 (cell adhesion molecule 1)
- DICER1 (dicer 1, ribonuclease III)
- DLST (dihydrolipoamide S-succinyltransferase)
- RRS1 (regulator of ribosome synthesis 1)
- CDCA4 (cell division cycle associated 4)

Gene list: BRD-K20492338_2-(2-amino-1H-benzo[d]imidazol-1-yl)-N-benzylquinazolin-4-amine KUC108873N_PC3_24.0_h_10.0_um
